Organism: Homo sapiens
Source: Harmonizome dataset LINCS L1000 CMAP CRISPR Knockout Consensus Signatures
Set type: gene perturbation
Association: gene-gene associations by differential expression of gene A following perturbation of gene B
Measurement: gene expression by L1000 assay

Increased expression (250):
RPS4Y1, EIF1AY, GATM, KDM5D, AOC1, TFF3, MEN1, SATB2, HSPA2, RAMP1, UGT2B17, IFI27, TICAM1, IGFBP5, IFI6, DDX3Y, EPHB2, FABP1, KLK6, CEACAM5, S100P, KANK1, MX1, IGFBP2, HSD11B2,
GALNT12, AKAP12, GPM6A, NHS, LGALS4, HERC5, BEX1, CDH17, PTCH1, GPR137B, MATN2, MX2, ALDOB, DPEP1, PCK1, KRT20, LEFTY1, IFIT1, SRPX, TGFBI, INSM1, TYRP1, PLP1, AMDHD2, CXCL3,
C14orf132, ISG15, DKK1, SLC26A3, CST3, TSPAN8, GPR37, DAAM1, CLCA1, TENT5A, NT5E, FOXF1, PEG3, HAL, PLOD2, TFF1, VDAC1, PHLDA1, FNBP1, ENPP2, ALDH1A3, ZIC1, PRUNE2, GGH, ATP10B,
DES, IFI44L, HMGCS1, UGT2B15, ACOX2, MT1H, DDX11, LRP4, SOX9, PITX3, PAH, SPRY2, KLK10, MISP, REG1A, DIPK1A, PCK2, PLGRKT, SMTN, PTGDS, PMP2, SERPINA3, PLCB4, ATP1A2, ALDH5A1,
HIGD1A, TRIM9, ANKRD27, XPNPEP2, RFK, ANK2, SYBU, HEPH, MEP1A, ADA, SRC, SERPINB2, TMEM176A, SCRG1, SST, ZG16, ITPRID2, USP9Y, MT1M, FAXDC2, NPEPL1, MGLL, OASL, DEFA5, MAB21L2,
PDGFD, TAOK3, MMP19, SPINK1, RELN, BCAS1, CDHR1, SLC16A6, VEGFA, GRIA2, RUBCNL, SLC39A4, CYP4F2, CCP110, ROBO1, MUC2, KCNF1, CNR1, PIPOX, KRT23, SLC22A3, ACKR3, CDHR5, APOM, IL17RB,
MUC5B, SMS, PIR, SLC25A46, GPRC5B, BID, RAP2A, ASMTL, OAS3, SCAND1, FEZ2, HERC6, TMEM38B, TMEM176B, REG1B, CPS1, CHN2, VIL1, ATOX1, TSC22D3, SCML2, HOPX, MT2A, ERAP2, DMD,
ARG1, CLIC3, FGL1, MID1, QPRT, MME, APLP1, FLNC, TXN, HOMER2, NEFH, PCDH9, CHRNA3, IFI35, HMGA1, CAMK2N1, CXCL8, KAT2B, FERMT1, ZBED1, SERPINE2, PRPS2, DSP, GNG5, GLDC,
POLDIP2, ZMIZ1, SLC7A1, AK4, MUC13, ASCL1, DMTF1, MT1G, ACOT9, RAPSN, CEACAM1, SELENOP, LORICRIN, DNASE1L3, DEFA6, LYPD1, E2F2, PDLIM5, WFDC1, PAX5, IGF2BP3, MBNL2, GREB1, PTPRN2, DST,
ERI2, ITPKB, MARCKSL1, ITM2C, S100A14, CPEB1, USP12P1, REG3A, AHNAK2, TRAF1, SPATS2L, RET, NEBL, NAV2, DIO1, AHCY, COL5A2, IPO13, CALB1, TNC, PDLIM4, FBXL12, PPP3CC, TGFB1I1, FKBP11

Decreased expression (250):
XIC, TNFSF10, CASP10, ID1, TACSTD2, MMP7, NUSAP1, SLPI, PXDN, CYP4B1, AKR1C2, LAPTM4B, AKR1C1, VTCN1, CHP1, CP, NNMT, ASPN, GIMAP4, EIF5A, FOLR1, TAGLN, CLEC2B, KRT19, GUCY1A1,
WFDC2, CXCL9, HSPA1A, GIMAP6, CD55, MICAL2, ALOX5, AQP3, NDNF, KRT18, APOC1, KRT17, XPO7, EGFL6, SREBF1, SOX11, TMSB15A, SFRP4, SPINT2, PRDX2, BHLHE41, ADGRF5, ARHGDIB, PLAAT4, VAMP8,
S100A8, ERG, PLEKHM1, G6PD, RTN1, TMEM45A, MSLN, THBS2, FGG, HMGN3, PDAP1, POSTN, TCIM, CDKN1B, LTF, GIMAP5, MMP11, BGN, MEF2C, LPAR6, AP1S1, ESYT1, LIMCH1, LUM, COL11A1,
EFNA1, TIMP3, DAPK1, PGD, FASN, CCR2, ST6GAL1, SFTPD, SYNE3, NLRP2, DLST, MMP2, SIX1, TBC1D9, PIP, POLR2D, PLXNC1, ARG2, C3, SCGB1A1, GCHFR, PEG10, MNAT1, KAZN, YBX3,
SCD, NEDD9, DHCR24, MMP1, CSGALNACT1, EVI2A, FYB1, COL10A1, LTA4H, KIF20A, MYH10, NRGN, FZD6, CTSK, HOXC6, PMM2, TFPI2, IKBKE, BEX3, FLI1, NBPF10, LYZ, SOD2, HSD17B11, CX3CL1,
ELF3, MPZL2, ZNF395, SLC2A3, CYBB, NXN, SFTPB, ATP6V0E2, SDC1, DEPP1, ACP2, ACD, NCKAP1L, C4BPA, TSPYL5, PRKCZ, IL27RA, GANAB, AKR1C3, ASRGL1, MSR1, RGS16, CYP2B6, ADD3, IL32,
CD9, HAT1, ADIPOQ, ADGRG6, LRRC15, PON3, AEBP1, ANOS1, RAB4A, CAV2, CTSS, FIS1, RTF1, FADS3, CLEC7A, SLC39A6, RBPMS, RCBTB2, SLC34A2, NMB, ALDH1A1, PDP1, FMO2, ITGBL1, MUC1,
RERE, LGALS13, UCP2, LEPROTL1, PLEKHA1, PLIN1, HCRTR1, CIDEC, COBLL1, NR4A1, TLR1, CX3CR1, ZW10, SNX10, BCL6, ITGA6, CASD1, FRY, SC5D, TCF4, FCGR2A, HMGB3, TMEM204, KCNS3, NT5DC2,
NR4A2, PELI1, GNAS, PRKAR2B, KRT5, OSMR, ARHGEF28, PRR7, SERPINA1, TRIB3, STS, ATP10A, GASK1B, PHB2, GPRC5A, DDOST, BLTP2, BTG2, IFT57, SH3TC1, HLA-DMB, PAN2, SLC7A7, FCGR2B, SERHL2,
FDX1, CYP21A2, GGCX, PRC1, LAPTM5, MXRA5, CEBPA, WWC2, VWA5A, SLCO3A1, ARHGAP29, RNF144A, GABRP, TM4SF1, LY96, DAZAP2, FXYD5, EXT1, COL3A1, RAP1GAP, MECOM, GLT8D2, CS, TXNDC9, SMCO4

Gene set: OOSP2
oocyte secreted protein 2 (NCBI Entrez Gene Database, 219990)
Link: https://ncbi.nlm.nih.gov/gene/219990
